Organism: Homo sapiens
Source: Enrichr library LINCS L1000 Chem Pert
Set type: genes differentially expressed after treatment with a drug or compound
Resource: https://clue.io/

Up-regulated or higher (25):
- AAGAB (alpha and gamma adaptin binding protein)
- ADD3 (adducin 3)
- ADGRE5 (adhesion G protein-coupled receptor E5)
- ANAPC5 (anaphase promoting complex subunit 5)
- AOAH (acyloxyacyl hydrolase)
- APBB2 (amyloid beta precursor protein binding family B member 2)
- APRT (adenine phosphoribosyltransferase)
- ARHGEF2 (Rho/Rac guanine nucleotide exchange factor 2)
- C2orf72 (chromosome 2 open reading frame 72)
- CASKIN2 (CASK interacting protein 2)
- CCKBR (cholecystokinin B receptor)
- CCNF (cyclin F)
- CDC14A (cell division cycle 14A)
- CEBPB (CCAAT enhancer binding protein beta)
- CEP135 (centrosomal protein 135)
- DHRS12 (dehydrogenase/reductase 12)
- DNAJC6 (DnaJ heat shock protein family (Hsp40) member C6)
- EIF1B (eukaryotic translation initiation factor 1B)
- EPB41L1 (erythrocyte membrane protein band 4.1 like 1)
- FASTKD1 (FASTK mitochondrial RNA regulator 1)
- H4C4 (H4 clustered histone 4)
- HEMK1 (HemK methyltransferase 1, mitochondrial release factors N(5)-glutamine)
- PAGR1 (PAXIP1 associated glutamate rich protein 1)
- PTGDR (prostaglandin D2 receptor)
- RECK (reversion inducing cysteine rich protein with kazal motifs)

Down-regulated or lower (24):
- AGER (advanced glycosylation end-product specific receptor)
- ANK2 (ankyrin 2)
- BIRC5 (baculoviral IAP repeat containing 5)
- CIRBP (cold inducible RNA binding protein)
- COPS7B (COP9 signalosome subunit 7B)
- COPS8 (COP9 signalosome subunit 8)
- CTTN (cortactin)
- DNMT1 (DNA methyltransferase 1)
- DOCK6 (dedicator of cytokinesis 6)
- DPYD (dihydropyrimidine dehydrogenase)
- DVL1 (dishevelled segment polarity protein 1)
- GJB3 (gap junction protein beta 3)
- GMNN (geminin DNA replication inhibitor)
- GPX1 (glutathione peroxidase 1)
- ITGA2B (integrin subunit alpha 2b)
- MLN (motilin)
- NPR1 (natriuretic peptide receptor 1)
- NR0B2 (nuclear receptor subfamily 0 group B member 2)
- NR3C1 (nuclear receptor subfamily 3 group C member 1)
- NRXN2 (neurexin 2)
- PRKX (protein kinase cAMP-dependent X-linked catalytic subunit)
- SFRP1 (secreted frizzled related protein 1)
- SNX11 (sorting nexin 11)
- TCEAL4 (transcription elongation factor A like 4)

Gene list: CPC014 SKB 24H-s1084-10.0
